BRD-A16820783_-666_MCF7_24.0_h_10.0_um
Homo sapiens, Harmonizome dataset LINCS L1000 CMAP Signatures of Differentially Expressed Genes for Small Molecules

Set type: small molecule perturbation
Association: gene-small molecule associations by differential expression of gene following small molecule perturbation
Measurement: gene expression by L1000 assay

Increased expression (80):
- ASNS (asparagine synthetase (glutamine-hydrolyzing))
- GPM6B (glycoprotein M6B)
- CCN2 (cellular communication network factor 2)
- BMP6 (bone morphogenetic protein 6)
- CAV1 (caveolin 1)
- VAT1 (vesicle amine transport 1)
- ANXA3 (annexin A3)
- SMAD3 (SMAD family member 3)
- MUC4 (mucin 4, cell surface associated)
- PLK2 (polo like kinase 2)
- OLFM4 (olfactomedin 4)
- KRT17 (keratin 17)
- COL18A1 (collagen type XVIII alpha 1 chain)
- S100A2 (S100 calcium binding protein A2)
- FEZ1 (fasciculation and elongation protein zeta 1)
- ANXA1 (annexin A1)
- PSAT1 (phosphoserine aminotransferase 1)
- MT1E (metallothionein 1E)
- LYN (LYN proto-oncogene, Src family tyrosine kinase)
- MCOLN1 (mucolipin TRP cation channel 1)
- CBS (cystathionine beta-synthase)
- CD55 (CD55 molecule (Cromer blood group))
- JAG1 (jagged canonical Notch ligand 1)
- RAP1GAP (RAP1 GTPase activating protein)
- TPM2 (tropomyosin 2)
- AP2A2 (adaptor related protein complex 2 subunit alpha 2)
- AREG (amphiregulin)
- ID1 (inhibitor of DNA binding 1)
- FLNA (filamin A)
- ADAM10 (ADAM metallopeptidase domain 10)
- LAPTM4B (lysosomal protein transmembrane 4 beta)
- PFKP (phosphofructokinase, platelet)
- AMIGO2 (adhesion molecule with Ig like domain 2)
- DEFB1 (defensin beta 1)
- LCN2 (lipocalin 2)
- DEFA4 (defensin alpha 4)
- GNAI1 (G protein subunit alpha i1)
- CXCL8 (C-X-C motif chemokine ligand 8)
- CCN1 (cellular communication network factor 1)
- CAV2 (caveolin 2)
- HIP1R (huntingtin interacting protein 1 related)
- ITGA4 (integrin subunit alpha 4)
- RNF144A (ring finger protein 144A)
- ELANE (elastase, neutrophil expressed)
- TGFA (transforming growth factor alpha)
- COL4A1 (collagen type IV alpha 1 chain)
- HMOX1 (heme oxygenase 1)
- DKK1 (dickkopf Wnt signaling pathway inhibitor 1)
- HOXB6 (homeobox B6)
- HOMER3 (homer scaffold protein 3)
- FNBP1 (formin binding protein 1)
- GZMB (granzyme B)
- RELB (RELB proto-oncogene, NF-kB subunit)
- DGKZ (diacylglycerol kinase zeta)
- L1CAM (L1 cell adhesion molecule)
- H3-3B (H3.3 histone B)
- SLPI (secretory leukocyte peptidase inhibitor)
- F2RL1 (F2R like trypsin receptor 1)
- MAGEA4 (MAGE family member A4)
- CXCL5 (C-X-C motif chemokine ligand 5)
- GABRP (gamma-aminobutyric acid type A receptor subunit pi)
- TGFBR2 (transforming growth factor beta receptor 2)
- THBS1 (thrombospondin 1)
- C3AR1 (complement C3a receptor 1)
- TGFBI (transforming growth factor beta induced)
- COL11A1 (collagen type XI alpha 1 chain)
- CSRP1 (cysteine and glycine rich protein 1)
- ADGRG6 (adhesion G protein-coupled receptor G6)
- CASP10 (caspase 10)
- KAZN (kazrin, periplakin interacting protein)
- CDK6 (cyclin dependent kinase 6)
- MMP7 (matrix metallopeptidase 7)
- PTGER2 (prostaglandin E receptor 2)
- MYRF (myelin regulatory factor)
- DUSP4 (dual specificity phosphatase 4)
- WFDC1 (WAP four-disulfide core domain 1)
- 1060P11.3
- SLC38A2 (solute carrier family 38 member 2)
- SLC7A11 (solute carrier family 7 member 11)
- FN1 (fibronectin 1)

Decreased expression (72):
MED21, UCP2, UGCG, NIBAN1, AGT, TFF3, RFC2, ATP6V1D, CDKN2C, CCL19, CCNE2, PSPH, FEN1, IGF1, MAP7, CST3, EIF5, ITM2A, GFRA1, CDK1, CXCL12, TOMM70, CD59, DPT, DNAJB9,
LAT2, KIAA0485, SELENOP, XBP1, GLUL, TSPAN6, SNRPD1, B3GNT1, EAPP, RETREG1, AGR2, IGFBP5, PCNA, UBE2A, GINS2, PITX1, HADH, DPYD, SLC4A4, CHI3L1, TOR1AIP1, PRKCD, CFH, CD52, H2BC12,
ESR1, SLC24A3, RMI1, ERG28, GINS1, KAT6B, MREG, SELENOT, LYZ, RNASE4, TPBG, ZWINT, H4C3, C1S, MELK, RNF167, LRIG1, NUPR1, TCF4, MSH6, LMO2, CA2
